Organism: Mus musculus
Source: Enrichr library Gene Perturbations from GEO
Set type: genes differentially expressed after knockdown, knockout, mutation or overexpression of the named gene
Resource: http://www.ncbi.nlm.nih.gov/geo/

Up-regulated or higher (293):
Atox1, S100a11, Fdps, Asnsd1, Rn7sk, Rps7, Atp5me, Gtf2a2, Uchl4, H2az1, Rps28, RAB1, Fam162a, Cox7a2, Mir703, Tmsb10, Spcs3, Prdx1, Lsm7, Ddt, Tmem14c, Rps15a-ps6, Mrps24, Eif3i, Mrps28,
Rnu2-10, Mir684-1, Nop10, Insig1, Sinhcaf, Rtn3, Cebpzos, Ndufb8, Ola1, Gdi2, Atp5pd, Mrpl20, Uqcr10, Eif1, Rpl39l, Mir682, Rpl29, Rpl12, Oaz1-ps, Ubl5, Naca, Sec61b, Mrpl30, Cisd1, Larp4,
Lefty2, Reep5, Rps19, Golt1b, Mt1, Sec61g, Tfrc, Jam2, Msmo1, Mif, Sfrp1, Dpy30, Cyp51, Eno1b, Cox6b1, Selenof, Atp5mc3, Atp5f1c, Apoc1, Rpl10, Rpl23a, Atp5po, Ifitm3, Ccnb2, Dut,
Rps11, Atp5f1e, Cd164, Ndufc1, Rtraf, Rpl32l, Rpl17, Rpl39, Snu13, Higd2a, Rps4x, Atp5f1b, Lsm5, Hint1, Rabac1, Psmb6, Cox6c, Fkbp11, Scd2, Ly6e, Magoh, Klf5, Gm6402, Psma2, Atp5mg,
Slc35b1, Dstn, Pttg1, Rpl35a, Dpm3, Rpl35, Cox8a, Cox6b2, Stmn2, Spp1, Sf3b5, Degs1, Tmem39a, Zfas1, Skic8, Ndufab1, Srp14, Atp5f1d, Atp5mc1, Sem1, Mrpl33, Spcs1, Kdg4, Cct3, Ndufs6,
Bub1, Rps23, Rps5, Ldha, Rps27rt, Ndufa7, Ooep, Pigx, Gsta4, Rmrp, Gja1, Pfdn1, Polr2i, Snora73b, Slc7a3, Gm12191, Glo1, Gm5148, Rpl34-ps1, Scd1, Rpn2, Cst3, Tbca, Hsp90aa1, Ndufa11,
Fabp3, Rpl26, Ankrd37, Rpl15, Rpl3, Cd9, Erh, Cenpa, Ahcy, Slc25a5, Zic3, Cox17, Ndufb6, Mtdh, Slc2a1, Ndufv3, Rbm3, Ndufc2, Lncenc1, Ctsl, Pcna, Mrpl13, Dhcr7, Dppa5a, Rps10,
Rsl1d1, Slc16a3, Tmem160, Atp5mc2, mt-Co2, Rpl22l1, Ifitm1, Tuba4a, Rps3a1, Terc, Upp1, Gm8580, Polr1d, Cstb, Zfp992, Ndufs4, Ndufb2, Lefty1, H2az2, Rps18, Mrpl42, Tomm20, Pfkp, Hmgcr, Rpl21,
Nme2, Cnih4, Sypl1, Eef1b2, Snrpe, Eif3k, Tomm5, Gstp2, Rpl28, Rps27l, Rpl8, Slc38a4, Rpl5, Eif2a, Bnip3, Rpl36al, Rpl36a, Tkt, Mrpl52, Ndufb9, Txnl1, Idh1, Pgk1, Ube2l3, Rpl27a, Aldoa,
Ndufb4, Dad1, Ero1a, Gm4832, Cct4, Nme1, Fbxo11, Tipin, Hspe1, Krtcap2, Rpl37, Cct8, Rps6, Cox7c-ps1, Fthl17e, Mix23, Slc38a2, Hdac2, Dynlt1a, Thyn1, Elob, Nrp, Rps16-ps2, Mrps21, Tfpi,
Rps27a, Lgalsl, Cox5a, Rps24, Pdia6, Pam16, Uqcr11, Eno1, Tecr, Atp5if1, Cks2, Hsp90b1, Atp5mj, Rpl38, Selenoh, Mrpl35, Ostc, Eif3f, Sox2, Wfdc2, Ssr4, Atp5mf, Snora52, Dbi, Sumo2,
Rack1, Cuta, Igfbp2, Sqle, Uchl3, Lage3, Psma3, Rpl24, Gm5766, Rpl7a, Psma1, Prdx4, Dctpp1, H2bc7, Psma7, Rpl9, Hnrnpk

Down-regulated or lower (307):
2610005L07Rik, Actg1, Actn4, Adrm1, AF357355, Akap8, Alyreffm9, Angpt1, Ap2s1, Arf1, Arf3, Arfgap1, Arhgdia, Arid1a, Arl6ip1, Asns, Atp6v0c, Atp6v1b2, Atxn2, Atxn2l, AU022252, AY036118, Basp1, Baz1b, Baz2a,
BB287469, Bcat1, Bin3, Bltp2, Bms1, Brd2, Brd4, Cad, Calm1, Calr, Capns1, Caprin1, Capzb, Cbx5, Ccnk, Cct7, Cdc37, Cdk16, Cdkn1a, Cfl1, Chd4, Cherp, Cic, Cltc, Cnbp,
Cnot3, Cops7a, Coxfa4, Cyb5r3, D8Ertd738e, Dctn2, Ddb1, Ddx21, Dhx9, Dpf2, Dync1h1, Dynlrb1, E2f4, Eef2, Eftud2, Eif3d, Eif3g, Eif4ebp2, Eif4g1, Eif4g3, Emc1, Erf, Evl, Exoc4, Fblim1,
Fkbp4, Fn1, Fsaf1, Fscn1, Fubp3, G3bp2, G530011O06Rik, Gab1, Gabarapl2, Gar1, Gatad2a, Get3, Gipc1, Gm10481, Gm10644, Gm15466, Gm5177, Gm5424, Gm6981, Gnai2, Gnb1, Gpx1, Grcc10, Grn, Gtse1,
H19, H2ac10, H2ac15, H2ac18, H2ac19, H2ac21, H2ac23, H2ac7, H2aj, H3c10, H3c11, H3c14, H3c2, H3c3, H3c6, H3c8, H3f3b, H4c1, H4c18, H4c2, H4c3, H4c4, Hcfc1, Hdlbp, HIST1H2AP,
Hmga1, Hmga1b, Hmox1, Hnrnpa3, Hnrnpf, Hnrnph1, Hnrnpl, Hnrnpul2, Hs6st1, Hsp90ab1, Huwe1, Iars1, Ifi44l, Il4i1b, Ilf3, Immt, Inca1, Ist1, Jade1, Jup, Kat6b, Kcnk12, Kdm1a, Klf16, Kpnb1,
L1td1, Lmnb1, Lrpap1, Lrrc59, Lrrc75b, Luc7l2, Malat1, Map7d1, Mcm2, Mcm5, Mdh2, Meg3, Mid1, Mir207, Mir320, Mir598, Mir665, Mir667, Mprip, Mrps6, Mt2, Mtpn, Mybbp1a, Mybl2, Nacc1,
Nanog, Ndufb7, Nelfa, Nob1, Nol9, Nolc1, Nono, Nop53, Nop56, Sf1, Nt5c3b, Nutf2-ps1, Pabpn1, Paf1, Pcbp1, Pcbp2, Pcgf2, Pdap1, Peg10, Pfdn6, Pfn1, Phaf1, Phb2, Phf12, Phxr1,
Poldip3, Polr1a, Polr1c, Polr2a, Polr2l, Pou3f1, Pou5f1, Ppp2ca, Ppp2r1a, Prpf8, Prpsap1, Prr7, Prrc2a, Psmc2, Psmc3, Psmc4, Psmd2, Ptma, Puf60, Rab40c, Rab5b, Rab6a, Rbm28, Rn18s, Rn28s1,
Rnf10, Rnf181, Rnf220, Rplp0, Rplp2, Sall4, Scarna17, Setd5, Sf3b3, Sap130, Sfpq, Slc25a20, Slc25a4, Slc7a5, Slitrk5, Smarce1, Smok3a, Smok4a, Snord49b, Snrnp70, Snrpa, Snrpd3, Snw1, Sptan1, Sqstm1, Srp68,
Srrm2, Srsf11, Srsf4, Sry, Ssrp1, Stip1, Supt20, Taf15, Tagln2, Tbrg4, Tbx3, Tcf20, Tcf25, Tex19.1, Tfcp2l1, Tgfbr3l, Tgif1, Tnpo2, Tpm3, Trim28, Trip12, Trir, Trp53, Tuba1b, Tubb4b,
Tubb5, Tubg1, Uba1, Ubap2, Ubap2l, Ube2s, Ube2v1, Ubxn1, Ulk1, Use1, Usp22, Usp48, Usp8, Utp4, Vac14, Wars1, Wasf2, Washc2, Wbp11, Wbp2nl, Yap1, Ylpm1, Ythdc1, Ywhae, Ywhag,
Zc3h11a, Zfhx2os, Zfp57, Zfp768, Zmiz2, Zscan4b

Gene set: Usp22 DEPLETION mouse GSE42934 sample 311
Study: GSE42934
